Organism: Homo sapiens
Source: Harmonizome dataset DeepCoverMOA Drug Mechanisms of Action
Set type: drug perturbation
Association: gene-small molecule associations by differential expression of gene following small molecule perturbation
Measurement: protein expression by mass spectrometry

High expression (99):
LYPD3, NR1D2, HSP90AB4P, SERPINE1, SLC25A39, VPS13A, USP19, ALPK1, CNTRL, TRIB3, MBTPS1, FGB, KLHL5, ALAS1, PPARD, RFNG, GDF15, ETS1, OSGIN1, PMFBP1, KDM4D, LAMC2, LAMB3, MYT1L, VGF,
ULBP1, UPP1, ACTBL2, F13A1, MAP2K5, TACSTD2, CHAC1, GRPEL2, ARG2, PIWIL2, MRPL2, WWC3, PET100, IFRD1, RNASEH1, JUN, ZNF200, ATP13A2, AKNA, NAV3, ZFP36L1, SERPINB8, ZBED8L, DUSP4, HBA1,
NIBAN1, GNAZ, PLAU, CUBN, PDCD4, MRPL35, TMEM39A, TTC27, SESN2, SYNE3, SLFN5, MYH13, DUSP5, BTBD7, ARHGAP31, CD55, ATE1, MLLT6, TIMP3, TPM4, ZEB1, MRPL44, BLOC1S5, FOSL1, NAV2,
SLC11A2, GPT2, VIM, EEF1A1, CTSC, CEBPB, SLC1A4, BCAR3, PRF1, CDA, FN1, COQ7, MRPL27, CORO2B, PLAUR, C1QBP, NT5E, KCTD12, CPN1, PLIN2, ANK2, MRPL38, WDR19, CCN2

Low expression (99):
- NSUN3 (NOP2/Sun RNA methyltransferase 3)
- CISD3 (CDGSH iron sulfur domain 3)
- SDHB (succinate dehydrogenase complex iron sulfur subunit B)
- CDK5RAP1 (CDK5RAP1 mitochondrial tRNA methylthiotransferase)
- NDUFS7 (NADH:ubiquinone oxidoreductase core subunit S7)
- LIAS (lipoic acid synthetase)
- BCOR (BCL6 corepressor)
- NTHL1 (nth like DNA glycosylase 1)
- GCAT (glycine C-acetyltransferase)
- NDUFA7 (NADH:ubiquinone oxidoreductase subunit A7)
- ODC1 (ornithine decarboxylase 1)
- TP73 (tumor protein p73)
- HEMK1 (HemK methyltransferase 1, mitochondrial release factors N(5)-glutamine)
- HTATIP2 (HIV-1 Tat interactive protein 2)
- PLEKHG2 (pleckstrin homology and RhoGEF domain containing G2)
- HMGCS1 (3-hydroxy-3-methylglutaryl-CoA synthase 1)
- NDUFS4 (NADH:ubiquinone oxidoreductase subunit S4)
- NDUFA12 (NADH:ubiquinone oxidoreductase subunit A12)
- NDUFS8 (NADH:ubiquinone oxidoreductase core subunit S8)
- ARID5B (AT-rich interaction domain 5B)
- ALDH1B1 (aldehyde dehydrogenase 1 family member B1)
- PHF1 (PHD finger protein 1)
- NDUFS1 (NADH:ubiquinone oxidoreductase core subunit S1)
- NFE2L3 (NFE2 like bZIP transcription factor 3)
- METTL17 (methyltransferase like 17)
- SEC14L1 (SEC14 like lipid binding 1)
- DDX11 (DEAD/H-box helicase 11)
- DDX12P (DEAD/H-box helicase 12, pseudogene)
- CIAO3 (cytosolic iron-sulfur assembly component 3)
- NARF (nuclear prelamin A recognition factor)
- ASB8 (ankyrin repeat and SOCS box containing 8)
- EPB41L5 (erythrocyte membrane protein band 4.1 like 5)
- HOXB7 (homeobox B7)
- BPTF (bromodomain PHD finger transcription factor)
- MSRB2 (methionine sulfoxide reductase B2)
- KDM4B (lysine demethylase 4B)
- HMGCR (3-hydroxy-3-methylglutaryl-CoA reductase)
- CCND1 (cyclin D1)
- HIF1A (hypoxia inducible factor 1 subunit alpha)
- SDHA (succinate dehydrogenase complex flavoprotein subunit A)
- UBE2G2 (ubiquitin conjugating enzyme E2 G2)
- ALDH2 (aldehyde dehydrogenase 2 family member)
- ZNF714 (zinc finger protein 714)
- PLD1 (phospholipase D1)
- SCD (stearoyl-CoA desaturase)
- TBC1D16 (TBC1 domain family member 16)
- MKX (mohawk homeobox)
- MT-ND1 (mitochondrially encoded NADH dehydrogenase 1)
- SDHC (succinate dehydrogenase complex subunit C)
- HERC3 (HECT and RLD domain containing E3 ubiquitin protein ligase 3)
- GCH1 (GTP cyclohydrolase 1)
- SNTA1 (syntrophin alpha 1)
- NDUFA2 (NADH:ubiquinone oxidoreductase subunit A2)
- CDC25B (cell division cycle 25B)
- KDM3A (lysine demethylase 3A)
- GLUL (glutamate-ammonia ligase)
- NDUFS5 (NADH:ubiquinone oxidoreductase subunit S5)
- UHMK1 (U2AF homology motif kinase 1)
- SEMA4G (semaphorin 4G)
- XBP1 (X-box binding protein 1)
- PTGS1 (prostaglandin-endoperoxide synthase 1)
- AGAP2 (ArfGAP with GTPase domain, ankyrin repeat and PH domain 2)
- DXO (decapping exoribonuclease)
- LRRC58 (leucine rich repeat containing 58)
- ETFDH (electron transfer flavoprotein dehydrogenase)
- NUBP1 (NUBP iron-sulfur cluster assembly factor 1, cytosolic)
- TMEM9 (transmembrane protein 9)
- ARL6IP1 (ARL6 interacting reticulophagy regulator 1)
- RSAD1 (radical S-adenosyl methionine domain containing 1)
- PITX1 (paired like homeodomain 1)
- MTERF1 (mitochondrial transcription termination factor 1)
- DERPC (DERPC proline and glycine rich nuclear protein)
- TRIB1 (tribbles pseudokinase 1)
- DNAH5 (dynein axonemal heavy chain 5)
- MUTYH (mutY DNA glycosylase)
- PRXL2C (peroxiredoxin like 2C)
- KCTD5 (potassium channel tetramerization domain containing 5)
- PFKFB4 (6-phosphofructo-2-kinase/fructose-2,6-biphosphatase 4)
- PTPN14 (protein tyrosine phosphatase non-receptor type 14)
- PPAT (phosphoribosyl pyrophosphate amidotransferase)
- FAR1 (fatty acyl-CoA reductase 1)
- GPRC5B (G protein-coupled receptor class C group 5 member B)
- CDC6 (cell division cycle 6)
- DOHH (deoxyhypusine hydroxylase)
- MSX2 (msh homeobox 2)
- CEP55 (centrosomal protein 55)
- NOS1 (nitric oxide synthase 1)
- SYT17 (synaptotagmin 17)
- PRORP (protein only RNase P catalytic subunit)
- NDUFAB1 (NADH:ubiquinone oxidoreductase subunit AB1)
- NDUFA13 (NADH:ubiquinone oxidoreductase subunit A13)
- VWA1 (von Willebrand factor A domain containing 1)
- MTFR2 (mitochondrial fission regulator 2)
- PSRC1 (proline and serine rich coiled-coil 1)
- ANKRD36 (ankyrin repeat domain 36)
- ITGB1BP1 (integrin subunit beta 1 binding protein 1)
- COX19 (cytochrome c oxidase assembly factor COX19)
- CCDC170 (coiled-coil domain containing 170)
- ALKBH6 (alkB homolog 6, nucleotide demethylase)

Set: CyPPA
Link: https://pubchem.ncbi.nlm.nih.gov/compound/909822
